Gene list: GSE174362 3 V 0 ORIDONIN MOUSE
Species: Mus musculus
Database: Enrichr library RummaGEO DrugPerturbations 2025
Study: GSE174362
Set type: genes differentially expressed after treatment with a drug or compound
Resource: https://rummageo.com/

Up-regulated or higher (9):
- Capns1 (calpain, small subunit 1)
- Cbfa2t3 (CBFA2/RUNX1 translocation partner 3)
- Gnb2 (guanine nucleotide binding protein (G protein), beta 2)
- Hoxc10 (homeobox C10)
- Ppt2 (palmitoyl-protein thioesterase 2)
- Rarres2 (retinoic acid receptor responder (tazarotene induced) 2)
- Rgs4 (regulator of G-protein signaling 4)
- Sema6c (sema domain, transmembrane domain (TM), and cytoplasmic domain, (semaphorin) 6C)
- Treml2 (triggering receptor expressed on myeloid cells-like 2)

Down-regulated or lower (45):
Actb, Adgrg6, Aldoa, Ano9, B2m, Bmx, Calm2, Chn1, Ciao2a, Cnbp, Crip2, Cyp46a1, Dctn3, Dpy19l2, Eef1a1, Eif4a1, Esrrg, Fabp4, Fgf12, Fxyd5, Galm, Gimap4, H3-3B, HLA-DQA1, Hsd17b1,
Inca1, Ldhb, Neo1, Pakap, Psmb8, Ptma, Ptpru, Pxdn, Rbm46, Rpl13, Rpl3, Slc22a4, Sod1, Sox7, Srm, Ssc4d, Tacr1, Tmsb4x, Vdac3, Zkscan4
